Organism: Homo sapiens
Source: Harmonizome dataset CMAP Signatures of Differentially Expressed Genes for Small Molecules
Set type: small molecule perturbation
Association: gene-small molecule associations by differential expression of gene following small molecule perturbation
Measurement: gene expression by microarray

Increased expression (98):
- ANKRD7 (ankyrin repeat domain 7)
- ANP32A-IT1 (ANP32A intronic transcript 1)
- ARFGEF2 (ARF guanine nucleotide exchange factor 2)
- ARID5A (AT-rich interaction domain 5A)
- ARL2BP (ARF like GTPase 2 binding protein)
- ASB1 (ankyrin repeat and SOCS box containing 1)
- ATM (ATM serine/threonine kinase)
- ATP6V1C1 (ATPase H+ transporting V1 subunit C1)
- B9D1 (B9 domain containing 1)
- BAX (BCL2 associated X, apoptosis regulator)
- BLTP3B (bridge-like lipid transfer protein family member 3B)
- C1QL1 (complement C1q like 1)
- CACFD1 (calcium channel flower domain containing 1)
- CAMSAP1 (calmodulin regulated spectrin associated protein 1)
- CD22 (CD22 molecule)
- CDKAL1 (CDKAL1 threonylcarbamoyladenosine tRNA methylthiotransferase)
- CEP162 (centrosomal protein 162)
- CFAP69 (cilia and flagella associated protein 69)
- COL5A1 (collagen type V alpha 1 chain)
- CSTF2T (cleavage stimulation factor subunit 2 tau variant)
- CTBP2 (C-terminal binding protein 2)
- CYLD (CYLD lysine 63 deubiquitinase)
- DOCK6 (dedicator of cytokinesis 6)
- DPP4 (dipeptidyl peptidase 4)
- ENDOD1 (endonuclease domain containing 1)
- ENTPD4 (ectonucleoside triphosphate diphosphohydrolase 4)
- FBXL7 (F-box and leucine rich repeat protein 7)
- FLCN (folliculin)
- FRMD4A (FERM domain containing 4A)
- GAS2 (growth arrest specific 2)
- GID4 (GID complex subunit 4 homolog)
- GINS4 (GINS complex subunit 4)
- GIT2 (GIT ArfGAP 2)
- GNAQ (G protein subunit alpha q)
- GPATCH4 (G-patch domain containing 4 (gene/pseudogene))
- GREB1 (growth regulating estrogen receptor binding 1)
- GTF2A1 (general transcription factor IIA subunit 1)
- GUSBP3 (GUSB pseudogene 3)
- HFE (homeostatic iron regulator)
- HIRA (histone cell cycle regulator)
- HMOX1 (heme oxygenase 1)
- HNRNPH1 (heterogeneous nuclear ribonucleoprotein H1)
- HSP90B1 (heat shock protein 90 beta family member 1)
- IBTK (inhibitor of Bruton tyrosine kinase)
- IFT54 (intraflagellar transport 54)
- ITGB8 (integrin subunit beta 8)
- KCNH2 (potassium voltage-gated channel subfamily H member 2)
- KLF2 (KLF transcription factor 2)
- KRT83 (keratin 83)
- LAMP1 (lysosome associated membrane protein 1)
- LRRC37A3 (leucine rich repeat containing 37 member A3)
- LZTS3 (leucine zipper tumor suppressor family member 3)
- MAP2 (microtubule associated protein 2)
- MAP2K5 (mitogen-activated protein kinase kinase 5)
- MYCL (MYCL proto-oncogene, bHLH transcription factor)
- NFATC1 (nuclear factor of activated T cells 1)
- NME5 (NME/NM23 family member 5)
- NMT1 (N-myristoyltransferase 1)
- OBSL1 (obscurin like cytoskeletal adaptor 1)
- ONECUT2 (one cut homeobox 2)
- OSBPL10 (oxysterol binding protein like 10)
- PADI3 (peptidyl arginine deiminase 3)
- PCDHA6 (protocadherin alpha 6)
- PCDHB8 (protocadherin beta 8)
- PIP5K1A (phosphatidylinositol-4-phosphate 5-kinase type 1 alpha)
- PLAUR (plasminogen activator, urokinase receptor)
- PPIL2 (peptidylprolyl isomerase like 2)
- PRDM14 (PR/SET domain 14)
- PSG6 (pregnancy specific beta-1-glycoprotein 6)
- QKI (QKI, KH domain containing RNA binding)
- RALGAPA1 (Ral GTPase activating protein catalytic subunit alpha 1)
- RHBDD3 (rhomboid domain containing 3)
- RMND5A (required for meiotic nuclear division 5 homolog A)
- RNGTT (RNA guanylyltransferase and 5'-phosphatase)
- S100A8 (S100 calcium binding protein A8)
- SCAND2P (SCAN domain containing 2 pseudogene)
- SECTM1 (secreted and transmembrane 1)
- SLC23A2 (solute carrier family 23 member 2)
- SLC7A8 (solute carrier family 7 member 8)
- SLC9A8 (solute carrier family 9 member A8)
- SMG7 (SMG7 nonsense mediated mRNA decay factor)
- SNHG14 (small nucleolar RNA host gene 14)
- SSTR5 (somatostatin receptor 5)
- ST3GAL2 (ST3 beta-galactoside alpha-2,3-sialyltransferase 2)
- STAG3L4 (STAG3 cohesin complex component like 4 (pseudogene))
- STXBP5L (syntaxin binding protein 5L)
- SUZ12P1 (SUZ12 pseudogene 1)
- TESC (tescalcin)
- TGFB2 (transforming growth factor beta 2)
- THSD4 (thrombospondin type 1 domain containing 4)
- TMEM242 (transmembrane protein 242)
- UCN (urocortin)
- VEZT (vezatin, adherens junctions transmembrane protein)
- WDTC1 (WD and tetratricopeptide repeats 1)
- ZBTB1 (zinc finger and BTB domain containing 1)
- ZC3H13 (zinc finger CCCH-type containing 13)
- ZMYND8 (zinc finger MYND-type containing 8)
- ZNF287 (zinc finger protein 287)

Decreased expression (96):
ZNF37BP, SHARPIN, PLCXD1, BPGM, GMPR, NAG18, CYP4F8, SPTLC3, LIME1, FLJ22184, CUEDC1, CORT, C1orf21, SPRR2B, CNR2, ZNF180, SIK1, POLM, GNG4, CRYGC, PCOTH, LRIG1, CD79B, H1-3, CEL,
NSD3, NAA80, FAM110B, H2BC17, MRPL41, RELB, GLRA1, HSPA2, NPPB, OR2F1, NEUROD1, CCP110, HSD17B14, CYP26A1, CLIC2, GPC3, SCGB2A2, SNTA1, PLAT, PRB3, CACNA1H, RFTN1, DNALI1, TUBB2B, TICAM1,
S100A4, LINC03124, RUSC2, PRKACG, ARC, SAA3P, STEAP4, H2BC15, CORO7, SERGEF, ARHGDIG, CLCN2, H2AC15, CHML, MTHFD2L, RNF2, VCPIP1, STK16, GADD45G, MBL1P, CUZD1, HOXC8, OSMR, UGGT2, KPNA5,
CAMK1, PKD1L1-AS1, APBB3, CHST2, RNF39, EEF2KMT, IFIT1, PRF1, ITGA3, LTC4S, SPINK1, DUSP2, FRS2, RPAP1, TMEM212, KDM8, NACA2, RAB3IL1, USB1, ABCA12, ELSPBP1

Gene list: guanadrel-4720
